Organism: Homo sapiens
Source: DSigDB
Evidence: expression signature from Connectivity Map microarrays

Down in HL60 cells (1):
LINC00273

Up in HL60 cells (7):
SEC23A, MAD2L1, DCPH1, EIF2AK3, FLI1, IRAK3, ZEB2

Down in PC3 cells (12):
- MAT2A (methionine adenosyltransferase 2A)
- ZMYM6 (zinc finger MYM-type containing 6)
- MCM10 (minichromosome maintenance 10 replication initiation factor)
- LOC100505991
- CEP85 (centrosomal protein 85)
- ATP6V1A (ATPase H+ transporting V1 subunit A)
- FHL1 (four and a half LIM domains 1)
- STIP1 (stress induced phosphoprotein 1)
- APP (amyloid beta precursor protein)
- PIGC (phosphatidylinositol glycan anchor biosynthesis class C)
- MET (MET proto-oncogene, receptor tyrosine kinase)
- EXOC5 (exocyst complex component 5)

Compound: chlorphenamine
